Organism: Mus musculus
Source: Enrichr library Aging Perturbations from GEO
Set type: genes differentially expressed between older and younger samples
Resource: http://www.ncbi.nlm.nih.gov/geo/

Up-regulated or higher (390):
1200015M12Rik, 3000002C10Rik, 3930401B19Rik, Acaa2, Acad11, Acadl, Acadvl, Aco2, Acot13, Actn2, Adss1, Ak1, Aldh6a1, Aldoa, Alpk2, Alpk3, Ankrd23, Apba3, Apbb1, Apobec2, Arhgdia, Asb2, Atp5f1a, Atp5f1b, Atp5f1d,
Atp5mf, Atp5mj, Atp5pb, Atp5pd, Atp5po, Atp6v0b, Atp6v0c, Atp6v0d1, Atp6v1f, Atp6v1g1, Aurkaip1, AY036118, Bag3, Bcam, Bcat2, Bgn, Bnip3, C3, Calm1, Calr, Cat, Cav1, Cd151, Cd34, Cdc34,
Cdh2, Chchd1, Chchd10, Ckm, Ckmt2, Clic4, Comt, Coq7, Coq9, Cox5a, Cox6a1, Cox6a2, Cox7a1, Cox8b, Coxfa4, Cpt1b, Cpxm2, Crat, Creg1, Crip1, Cryab, Csde1, Cst3, Ctbp1, Ctdsp1,
Ctnna1, Ctsd, Cygb, Cyp4b1, Dcaf11, Dctn2, Ddx3x, Dennd5a, Des, Dgat2, Dmpk, Dnaja1, Drap1, Dsp, E430024C06RIK, Echs1, Eef1a1, Eef1a2, Eef1b2, Eef1g, Egln3, Ehd4, Eif3i, Eif4a2, Eif4g1,
Eif5a, Emc10, Ephx2, Epn1, Ero1a, Esam, Etfa, Etfb, Fabp3, Fabp4, Fam174b, Fastk, Fau, Fhl1, Fhl2, Flnc, Fndc5, Fstl1, Fth1, Ftl1, Cycs, Gm10221, Gm10268, Gm10269, Gm10336,
Gm13363, Gm13430, GM19420, Gm3150, GM3601, Gm5526, Gm6788, Gm9790, Gnai2, Gng5, Golga4, Gpam, Gpc1, Gpi1, Gpihbp1, Gpx3, Gpx4, Grsf1, Gsn, Gstm2, Gstp1, H3f5, Hadha, Hexa, Hint1,
Hk1, Hk2, Hsp90ab1, Hspa1b, Hspa8, Hspb1, Hspb6, Hspb7, Hsph1, Id1, Idh1, Idh2, Ier3, Ifitm2, Inpp5a, Iscu, Itm2b, Bri3, Jph2, Jup, Kcng2, Kifc3, Lamp1, Lbh, Ldha,
Lims2, Lmod2, LOC100503721, Lrrc58, Ltbp4, Ly6a, Ly6c1, Lyz2, Macrod1, Map1lc3a, Mapkapk2, Mcf2l, Mcrip2, Mdh1, Mdh2, Mfn2, Mgll, Mgp, Micos10, Mid1ip1, Mknk2, Mpc1, Mpc2, Mrfap1, Mrpl12,
Mrpl14, Mrpl28, Mt1, Mtch1, Myadm, Mybpc3, Myh6, Myh7, Myom1, Myot, Mypn, Nckap1, Ndrg2, Ndufa1, Ndufa12, Ndufa2, Ndufa3, Ndufa6, Ndufa7, Ndufa8, Ndufab1, Ndufb10, Ndufb2, Ndufb4c, Ndufb5,
Ndufb6, Ndufb7, Ndufc1, Ndufs2, Ndufs5, Ndufs6, Ndufv1, Ndufv2, Nfe2l1, Ninj1, Nkx2-5, Nnt, Nrap, Nudt4, Nudt8, Oaz1, Obscn, Ogdh, Id3, P4hb, Pah, Paics, Park7, Pcbp1, Pdk2,
Pdk4, Pfkl, Pfkm, Pgam2, Phb2, Phpt1, Picalm, Pink1, Pkm, Plin2, Plin4, Pltp, Pmpcb, Rbp7, Popdc2, Postn, Ppia, Ppp1ca, Prdx1, Psmb5, Psmb7, Psmc3, Psmc4, Psmc5, Ptgds,
Ptges3, Ptp4a2, Ptp4a3, Tns1, Pygb, Pygm, Rab1b, Rabac1, Rack1, Raph1, Rasl10b, Rbm38, Rgs5, Rheb, Rhob, Rnaset2a, Rnf128, Rpl10, Rpl17-ps9, Rpl19, Rpl22, Rpl27a, Rpl28, Rpl32, Rpl36,
Rpl36a, Rpl38, Rpl39, Rpl7a, Rplp0, Rplp2, Rps10, Rps11, Rps12, Rps13, Rps15, Rps16-ps2, Rps18-ps6, Rps20, Rps21, Rps24, Rps26, Rps27a, Rps28, Rps8, Rpsa, Rrad, S100a1, S100a6, Scn4b,
Scn5a, Sdhc, Selenow, Sem1, Serping1, Serpinh1, Sgta, Sirt2, Slc16a1, Slc2a4, Slc4a3, Smdt1, Smpd1, Smpx, Snx17, Sorbs1, Sord, Sox18, Sparc, Sparcl1, Sptan1, Sqstm1, Srl, Stat3, Suclg1,
Suclg2, Svil, Syngr2, Tacc2, Tesc, Tgm2, Thbd, Tle5, Tmbim6, Tmem147, Tmem160, Tmem256, Tmem38a, Tmsb4x, Tnfrsf12a, Tnnt2, Tomm20, Tomm5, Tomm6, Tpi1, Tpt1, Trim54, Trim63, Trp53inp2, Tsen34,
Ttll1, Tuba1b, Txnip, Ubl3, Uqcr11, Uqcrc1, Uqcrh, Vcp, Vdac3, Vim, Xirp1, Ybx3, Ywhae, Ywhag, Zbtb16

Down-regulated or lower (210):
6720475J19Rik, Abcc9, Acat1, Acsl1, Acta1, Actb, Actc1, Adprhl1, Ankrd1, Apoo, Aqp1, Art3, Atp2a2, Atp5f1c, Atp5mc1, Atp5mc2, Atp5mc3, Atp5mk, B2m, BC005537, BC094435, C1qbp, Calm2, Cap2, Capza2,
Casq1, Casq2, Ccng1, Cct6a, Cdc42, Cep20, Cfl2, Chchd3, Clu, Cnbp, Cox4i1, Cox5b, Cox6b1, Cox6c, Cox7a2, Cox7c, Csrp3, Dars1, Dcn, Dhrs7c, Dap3, Dusp1, Dync1li1, Dynlrb1, Ehbp1,
Eif4e, Eno3, Entpd5, Fundc1, Fxyd1, Gapdh, Gatd3a, Ghitm, Ghr, Gja1, Glul, Gm10335, Gm10709, Gm12508, Gm16374, Gm16409, Gm2710, Gm4076, Gm6402, Got1, Hadh, Hadhb, Hba-a2, Hbb-b1, Hopx,
Hrc, Hspe1, Idh3a, Iigp1, Klf2, Lamtor3, Laptm4a, Lclat1, Lmod3, LOC100048552, LOC100503055, LOC630855, Lpl, Lrrc2, Malat1, Mb, Mef2a, Mela, Mgst3, Mlf1, Mlip, Mmadhc, Morf4l1, Morf4l1-ps1, Mrpl39,
Mrpl42, Mrps28, Myl2, Myl3, Myom2, Myoz2, Nap1l4, Ndufa11, Ndufa13, Ndufa5, Ndufb3, Ndufs1, Nebl, Nexn, Nipsnap2, Nme2, Nppa, Nppb, Nr4a1, Nsfl1c, Oat, Oaz1-ps, Ogn, Pabpc4, Pacsin2,
Pam, Pcna, Pdha1, Pgk1, Phyh, Pkia, Pln, Plpp3, Polr2k, Ppa2, Ppm1k, Ppp2r1a, Ppp2r3a, Prdx3, Prkar1a, Prps1, Psme1, Rab18, Rbbp7, Rhoq, Rp9, Rpl13, Rpl13a, Rpl14, Rpl15,
Rpl18a, Rpl23, Rpl23a, Rpl24, Rpl3, Rpl34, Rpl35a, Rpl36al, Rpl4, Rpl6, Rplp1, Rps14, Rps17, Rps23, Rps27rt, Rps3a1, Rps5, Rps6-ps4, Rsrp1, Sap18b, Sdha, Sdhb, Sdhd, Serinc1, Sfr1,
Sgk1, Slc25a11, Slmap, Smim11, Spop, Srp54a, Srsf5, Stmp1, Sumo2, Swi5, Synpo2l, Tcap, Tcp1, Tcp11l2, Tecrl, Tgtp1, Timm17a, Timm23, Tmed9, Tmem65, Tmod1, Tnni3, Ttn, Tuba4a, Txlnb,
Ubb-ps, Ubc, Ube2d3, Uba52, Uqcrb, Uqcrc2, Vdac1, Vdac2, Ybx1, Yipf7

Gene list: Mouse heart 6 months vs 14 months GSE15129 aging:315
Study: GSE15129
